Silenced gene: TFB1M
Species: Homo sapiens
Database: CM4AI KOLF21J CRISPRi Gene Perturbation Atlas, Harmonizome

Up-regulated genes (254):
AANAT, AARSD1, ABRA, ACP4, ACSBG2, ADCY1, ADGRG3, AGT, ALDH1L2, ANGPTL5, ANKRD61, APOBEC4, APOL6, AQP10, AQP9, ARL13A, ATXN7L1, B3GLCT, BAHCC1, BIVM, C10orf105, C14orf132, C1GALT1, C1orf162, C20orf204,
C2CD5, C2orf78, C5orf47, C7orf57, CAGE1, CCL28, CCN6, CDK20, CFAP141, CFAP53, CFHR3, CFI, CGB2, CHRDL2, CHRFAM7A, CIMAP1D, CIMIP2C, CKM, CLDN22, CLEC1A, CLPTM1, CMPK2, CNGA1, COBL, COL25A1,
COLEC10, CSF1R, CST1, CYP2E1, DCP1B, DEFB106B, DEFB109B, DNAAF6, DNAH2, DNASE1L2, DST, ENPP7, EPRS1, EVL, FABP1, FCER1A, FCN3, FERMT3, FKBP9, FLI1, FNDC4, FOXD1, FOXS1, GLYAT, GRAP2,
GRAPL, GRIN2B, GSTA2, GTF3C4, H3C15, HBZ, HCAR1, HDAC8, HDX, HEATR9, HEPH, HEXD, HIRIP3, HRH4, HRNR, HSPB9, HTR4, INSRR, IQSEC2, ITGA4, JAZF1, KCNA2, KCNE1, KCNJ8, KCNQ5,
KCNT1, KIAA0753, KIF4B, KLHDC1, KMT2E, KRT15, LAMB3, LARGE1, LATS2, LDHC, LHX6, LIPJ, LOC124903372, LRRC24, LRRTM4, LTF, MEPE, MESP1, METTL17, MIDEAS, MISP3, MKS1, MLANA, MLNR, MR1,
MS4A15, MSANTD3, MUC6, MYLK2, MYOM3, NBPF11, NBPF3, NCAPD2, NEMF, NHERF4, NID1, NIPBL, NLGN4X, NMD3, NOTCH4, NPIPA3, NXPH3, OAS1, OLIG1, OR10A3, OR52H1, OTOF, P3H2, PAG1, PARP8,
PELI2, PGLYRP2, PHOX2A, PIM3, PKHD1L1, PLGRKT, PMVK, PODN, POSTN, POU2F3, POU4F3, PPP1R2B, PPTC7, PRB3, PRR35, RAP1GDS1, RASA4, RC3H2, REELD1, RGPD4, RGS21, RHBDD1, RNF128, RNF214, RNMT,
S100B, SCN3B, SDR9C7, SEPTIN12, SEPTIN14, SERPINA10, SLC22A11, SLC25A37, SLC25A52, SLC35A4, SLC35D3, SLC35E3, SLC38A6, SLC4A1, SLC6A1, SLITRK1, SMC2, SMIM18, SP140, SPAAR, SPDYE8, SPDYE9, SPINK9, SPMIP11, SPNS3,
SPP2, SPRN, ST6GALNAC1, STMND1, STRC, STYXL2, TAT, TBX1, TCEANC, TDRD9, TEKT5, TEX19, THEMIS, TIGIT, TIMD4, TLR5, TLR6, TMEM140, TMEM31, TMEM74, TMPRSS11A, TMUB1, TRADD, TRAPPC2B, TREML1,
TRIM40, TRIT1, TSSK1B, UBL7, UCN, UCP3, UGP2, UNC13C, USP3, VCX2, VSIG1, VWA7, WDR64, WDR87, WT1, ZC2HC1B, ZC3H11D, ZCCHC17, ZCCHC24, ZFHX4, ZIC4, ZNF296, ZNF398, ZNF436, ZNF541,
ZNF577, ZNF662, ZNF705G, ZNF813
